Set: CA-84-IJ41_1uM
Species: Homo sapiens
Database: Harmonizome dataset NIBR DRUG-seq U2OS MoA Box Gene Expression Profiles
Description: Dose=1uM, 3,4-Dichlorophenylbiguanide, Cell Adhesion Inhibitors;5-HT3 Receptor agonist targeting HTR3B, HTR3C, HTR3D, HTR3E (Novartis, 151947)
Link: https://pubchem.ncbi.nlm.nih.gov/compound/151947
Set type: drug perturbation
Association: gene-drug perturbation associations by differential expression of gene following drug perturbation
Measurement: gene expression by RNA-seq

Increased expression (9):
- RPL32 (ribosomal protein L32)
- SRP14 (signal recognition particle 14)
- GNG5 (G protein subunit gamma 5)
- C6orf58 (chromosome 6 open reading frame 58)
- PPDPF (pancreatic progenitor cell differentiation and proliferation factor)
- FBXW5 (F-box and WD repeat domain containing 5)
- CKLF (chemokine like factor)
- KRT5 (keratin 5)
- RPL31 (ribosomal protein L31)

Decreased expression (3):
TGIF1 ALAS1 IFFO2
